Dmrta2 OE mouse GSE25179 sample 2204
Mus musculus, Enrichr library Gene Perturbations from GEO

Study: GSE25179
Set type: genes differentially expressed after knockdown, knockout, mutation or overexpression of the named gene
Resource: http://www.ncbi.nlm.nih.gov/geo/

Up-regulated or higher (220):
Scn11a, Tcea3, Snhg4, Bmp4, Sez6l, Arg1, Slc16a6, Maf, Mbnl3, Gprc5c, Olfml1, Fam167a, Ddn, Rimkla, Lmx1a, Brinp1, D030055H07Rik, Tfap2c, Hoxb1, Elfn1, Pof1b, Defa-rs2, AI854517, Pou5f1, Defa31,
Flrt1, Zfp42, Lgals9, Zscan10, Lfng, Myh14, Dsp, Magel2, Apln, Tal2, Gfod1, Cckar, Cdk18, E2f8, Kcnk16, Rhox9, Fev, Hoxb5os, Calca, Tmprss5, En1, Dppa4, Gclm, Hba-x, AI120166,
Pak3, Cdo1, LOC100503611, Lmo1, Gm3764, Ttr, Ror2, Stra6, Sned1, Krt19, Olfml3, Mpped1, Tenm4, Rps15a-ps6, Foxa2, Sgk1, Cacna1g, Lrrn4, L1td1, Tle2, Serpinb9b, Slc28a2, Ldb2, Hprt1, Tsen15,
Pepf, Krtap17-1, Arg2, Aldh1a2, Nefh, Polr1b, Tst, Slc4a5, Rassf10, Tmem38b, Wnt1, Nepn, Nkx6-1, 2610035D17Rik, Ephb3, Islr, Capn6, N4bp3, 2900006B11Rik, E330027M22Rik, Apoa1, Rab26os, 6720475J19Rik, Aldh1a7, Dlk1,
Nptx2, Slc6a13, Gpr160, 5730458M16Rik, Rxrg, Gna14, Fbxo15, Ca3, Foxg1, 5430417C01RIK, Rbp4, Fgf18, Fzd9, Cbln1, Calml4, Rax, Cpa2, Stard8, Lgals2, Lag3, Large2, Sdc4, Bard1, 9430029E18Rik, Rab37,
Ppfibp2, Tbx6, Lcp1, Rflna, Cldn9, Nipal2, Pappa2, Prelp, Mkx, Gli1, 5930427L02Rik, Prrx1, Egr2, Shb, A630072M18Rik, Dgkk, Dusp5, Pamr1, Nr5a1, Stard6, Timp3, Pcdhgc4, Lrrc4, Cth, 2210016H18Rik,
Bdh1, Tunar, Wnt5b, Wnt8a, Myc, Bmp7, Mylip, Diaph3, Kcne3, Htr3a, Hpgd, Fndc9, Slit3, C1ql1, Scn5a, Pcolce2, C130026L21Rik, Slc1a3, Serpinb6c, Fgf3, Celrr, Tmcc3, Vrtn, Meioc, Anpep,
Bcl11b, Nptx1, Igfbp5, Tle6, Tmem132c, Dnai1, Wif1, Grhl3, Thy1, Spink1, Mt2, Acbd7, Pcp4, Xkr6, Phlda2, 9030622O22Rik, Ihh, AW047730, Cxcl12, Srgn, Gpr171, Igfbp3, Pappa, Adamts9, Rassf4,
Krt7, Tiparp, Xlr4c, Mettl4, Nupr1, 2900034C19Rik, Sp5, Bcl11a, Foxc2, Bmper, Clstn2, Dnmt3l, Magec2, Tcf15, Hck, Myt1l, Fgf15, F2rl1, Gm266, Hlf

Down-regulated or lower (380):
1110059G02Rik 2010320O07Rik 2610035F20Rik 2610316D01Rik 2810405F15Rik 3110027N22Rik 4921509J17Rik 4930578M01Rik 4932441J04Rik 4933430I17Rik 5830411K21RIK 5930403N24Rik 6330525I24Rik 9430021M05Rik 9430024F10Rik 9430053O09Rik 9430085L16Rik 9630023C09Rik 9630041G16Rik A2m A330008L17Rik A730052K04Rik A830010M09Rik A930004D18Rik Aard
Dcc Abcd2 Abcg5 Acot1 Actc1 Adamts4 Adcyap1 Adgrg6 Adgrv1 Agtr1b AI836737 Apod Armh4 Arx Asb4 Atg10 AU024581 B130021B11Rik B130024G19Rik B230216N24Rik Baiap3 Barhl2 BC024139 BC030500 Bhlhe22
C130075A20Rik C230035I16Rik C230098O21Rik C530044C16Rik C630043F03Rik Ca5a Cadps2 Capn3 Cpb1 Cartpt Cav1 Ccdc81 Ccl27al Ccno Cdh7 Cdh8 Cdk5r2 Celf6 Cfap144 Chgb Clec2d Cltrn Clybl Cnmd Cnpy1
Col1a2 Col25a1 Col2a1 Col3a1 Col4a6 Col9a1 Coxfa4l3 Cp Crnde Crx Csdc2 Ctnna2 Cyp26b1 Cyp2j9 Cyp4v3 D130009B15Rik D530037H12Rik D930028M14Rik Dach1 Dapk2 Dbh Dbx1 Deup1 Dlx2 Dmrt1
Dmrta1 Dmrta2 Dnah7a Dner Dusp26 Dusp4 Dusp6 Dynlrb2 Ebf1 Efna2 Egr1 Elavl3 Emx2 En2 Eno2 Entrep1 Epha10 Epha3 Epha5 Epha7 Etv1 Fabp7 Fads2b Fam163a Fam171b
Fam181b Fat4 Fbxo16 Fezf1 Fgd5 Fibcd1 Flrt2 Fmn2 Fndc3c1 Foxl2os Foxn4 Frem2 Fst Fstl5 Galnt18 Gbp6 Gbx2 Gdpd2 Glra1 Gm10421 Gm14634 Gm17227 GM19879 Gm19980 Gm20083
Gm3893 Gm5089 Gm8350 Gng3 Gng8 Gpr162 Greb1l Grem2 Gria1 Grm2 Grm4 Gstt1 Gsx1 H2-T23 Hoxa2 Hs3st3a1 Ifnz Ildr2 Ina Insl6 Insm1 Irs4 Irx3 Irx5 Irx6
Isl1 Itgb8 Itih3 Itm2a Jak2 Jakmip3 Kcnc2 Kcne5 Kcnh1 Kctd12 Kctd12b Khdrbs2 Kif21a Klhl1 Klhl35 Klhl4 LHFP Lhx2 Lhx9 Lin7a Lmo3 LOC552873 Loxl1 Lpo Lratd1
Lrp4 Lrrc23 Lrrc36 Lrrn3 Mab21l1 Mab21l2 Macir Map6 Ebf3 Me3 Megf10 Meis1 Meis2 Mfsd2a Mir100hg Mir124a-1hg Mir99ahg Mogat2 Moxd1 Mycbpap Mycl Myh3 Mylpf Myo16 Nalcn
Nap1l5 Nbea Nckap5 Ndnf Ndst3 Necab2 Nectin3 Nefl Nefm Neurod1 Neurod4 Neurog1 Nhlh1 Nkx2-2 Npr2 Nr2e1 Nr2f1 Nr2f1os Nr2f2 Nrbp2 Nrcam Nrn1 Nts Nxf3 Odad4
Olig1 Olig2 Onecut1 Otx1 Pacrg Pantr1 Pax3 Pax6 Pcdh17 Pcdh7 Pcdh8 Pcp4l1 Pde2a Pdk4 Pdzph1 Pdzrn4 Peg10 Pgbd5 Pgm5 Phox2b Pla2g2f Plce1 Plch1 Pou3f2 Pou3f4
Pou4f1 Ppm1e Ppp1r17 Prdm8 Prima1 Prmt8 Pros1 Prss23 Ptchd4 Ptf1a Ptgir Ptprz1 Pmp22 Rab42 Raet1a Rdm1 Resp18 Rftn2 Rgmb Rgs2 Rnasel Rprm Rsph9 Rspo2 Rspo3
Runx1t1 Sall3 Septin4 Septin6 Sfrp2 Sgpp2 Shh Shisa3 Shox2 Six3 Six3os1 Skida1 Slc10a4-ps Slc17a6 Slc25a18 Slc6a18 Slc6a20a Slco4a1 Slitrk6 Smoc1 Smpdl3a Snap25 Snhg11 Sox21 Sox2ot
Sp8 Spag6 Sparcl1 Srgap3 Sst St18 St8sia4 Stat4 Stk33 Stmn4 Stum Susd5 Tacr3 Tagln3 Tal1 Tbc1d30 Tceal3 Tcim Tfap2b Tfap2d Tfap2e Tgfbi Tgm2 Th Thsd7a
Tlcd2 Tlx1 Tmem163 Tmem47 Tmtc2 Tnfrsf13c Tox Tox3 Tph1 Tppp3 Trim12c Trim2 Trpv2 Txlnb Ube2l6 Ube2u Uncx Vegfc Vgll3 Vit Vstm2a Wfdc1 Wnt3 Wnt7b Zbtb18
Zfhx4 Zic1 Zic3 Zic4 Zmynd10
